Organism: Homo sapiens
Source: BioGRID ORCS
Library: Avana (CRISPRn, knockout, Cas9)
Format: Pool, negative selection
Genes scored: 17670
Analysis: CERES
Hit criterion: Score.2 (FDR) < 0.05
Study: Meyers RM (2017), PMID 29083409

Hits (1943):
RAN, PSMA6, PSMD14, ESPL1, SARS1, HNRNPK, GINS2, PSMB5, SNRPD1, PSMA3, YARS1, DYNLRB1, CDK1, NARS1, POLR2L, ATP6V0C, RPL18, EIF2S1, PSMA4, CDC123, NCBP2, SMU1, RPL23, PDRG1, CHAF1B,
ATP6V1B2, SYS1, POLR3A, SS18L2, PSMA2, PSMB3, KIF11, NEDD8, RPL37, DBR1, LSM2, CDK7, EEF2, SNRPF, VCP, UTP4, AARS1, KPNB1, CDC45, SPC24, YRDC, RRM2, SNRNP200, RPS6, TXNL4A,
POLR2E, TRAPPC3, PRPF8, PAFAH1B1, CDC23, PSMD7, PHF5A, TARS1, ALDOA, SF1, PSMA1, BUB3, ATP1A1, ANKLE2, MAK16, POLR2I, FARSB, NUDT21, NUF2, PRPF19, CLNS1A, TOP2A, SNRPD2, SNRNP25, RPS16,
RNGTT, WEE1, SRSF2, GINS1, POLR3B, DNAJC17, RRM1, CCT3, ETF1, PCNA, THAP1, DONSON, ANAPC11, POLR2B, PSMD11, GGPS1, RABGGTB, AIRIM, PUF60, ATP6V1F, CDC16, VPS25, FAU, TBC1D3C, HAUS1,
GUK1, MYC, RNPC3, RPS20, UTP15, SNU13, PRPF38A, RUVBL1, CCT2, NEDD1, CLTC, TRMT112, POLR2J, SSU72, RBM22, XPO1, ISCU, POLR2A, SUPT6H, CHEK1, RFC3, RCC1, WDR82, DPAGT1, PRC1,
BRF2, PRPF31, LYRM4, RPS9, DDX55, TIMELESS, UBL5, SDE2, TRRAP, RFC2, SNRPB, SBDS, TUBGCP2, ZMAT2, CDIPT, RPS13, ATP6V0B, PSMA5, SNRPA1, TXN, DDX49, CCT4, SRBD1, GPN1, TUBG1,
LRR1, CARS1, RABGGTA, AURKB, PSMA7, INTS11, CDC27, SAE1, CSE1L, DHDDS, WDR43, ATP2A2, KARS1, UBTF, TUBB, RPA1, MAD2L2, RSL24D1, DUT, POLR1C, ATP6V1G1, POLE2, SMC2, EIF3I, RPL4,
GAPDH, XAB2, MCM7, RRP12, FBL, RPL7, NFS1, U2AF2, CDC7, CNOT3, ERH, SF3A1, ALG1, KIF18A, RACK1, COPG1, CPSF4, SPOUT1, DDB1, DTL, RUVBL2, LTO1, ORC6, SRP54, MTBP,
POLD3, PSMB6, MCM5, SNAPC5, CIAO1, HSPA9, DTYMK, RPL14, RPS29, RPS15A, MTREX, COPB2, PFDN2, CKAP5, CDC20, PSMC3, CHMP6, MED30, PPP2R1A, LUC7L3, WDR77, PRIM1, RPL3, MED8, ALG11,
GINS4, BUD31, ARL2, ACTL6A, PPWD1, RAD51, RPS17, HAUS5, SEC13, PELP1, SNRNP35, CTCF, PPA1, PSMD13, RPL9, DDX47, COPA, CPSF1, BUD23, QARS1, ECT2, GTF2B, ANAPC4, TRNT1, NIP7,
CENPN, SFPQ, SMC3, U2AF1, DHX8, TAF6, NCBP1, GPN2, RPL5, SRSF7, TONSL, PSMG4, COPS6, RPL18A, VARS1, DDX41, EIF3CL, POLR1A, COPB1, FCF1, RAE1, INTS9, SEPHS2, AURKA, BUB1B,
BIRC5, PRELID1, LSM7, IARS1, SNRPD3, ZNF830, RAD21, POLR2D, PSMD4, CIAO3, EIF3A, EIF4A3, GRB2, RBM25, SNAPC1, RPL27, DDX10, PRPF6, SRP14, PSMB4, EIF4A1, TCP1, RPL24, PSMC5, OSGEP,
RPL8, ANAPC2, POLR1B, PSMB7, ABCE1, GEMIN5, TTC27, ECD, PWP2, METTL16, EIF5, DYNC1H1, HAUS4, EIF2B2, SF3B4, RPS11, DHX15, GTF2A2, TOP3A, CDCA8, CCT8, UBE2M, SNRPE, RPLP2, CAPZB,
PLK1, UBA2, SNW1, TUT1, MED11, PKM, ENO1, CENPK, NCAPG, NUP133, PCBP2, NAE1, NAA50, DYNC1I2, PPP1R12A, WDHD1, TBCB, XRN2, SSRP1, TOMM22, POLR3F, SF3A2, CRCP, YJU2, CLP1,
RPL17, NELFB, NUP85, NUP93, RACGAP1, TRAPPC11, ITGAV, DNAJC9, KIF23, NHLRC2, SOD1, RPL10A, CDC5L, GTPBP4, RPS8, SNRPG, PSMD6, RPL11, COPS3, COPS4, DAD1, PRMT1, NACA, SF3B5, RPS14,
UBA3, CDK9, TSR1, PRMT5, RPA3, TAF1C, CCNA2, NUTF2, SRSF3, POLE, DARS1, SBNO1, MCM2, SNAPC3, RPL12, UBE2I, URB1, NAT10, MARS1, CWC22, SF3B3, DHX37, VRK1, PSMB2, MVK,
ARMC7, RPL31, TPX2, RPL38, ZPR1, DCTN5, BMS1, CSNK2B, MTOR, XRCC6, TRIAP1, SLC39A7, CHERP, EXOSC8, CFAP298, NSF, CHAF1A, WDR5, PDCD2, TIMM10, PHB1, TRAPPC1, CDC73, BANF1, CCNK,
NCAPH2, INTS3, LSM8, EIF2B1, USP5, RPS24, ATP6V1A, EIF1AD, COPS5, WDR55, MMS22L, CDT1, PYROXD1, DDX56, SLU7, NOL10, PDCD11, PPP1R8, RPS3, MCM4, ACTR1A, RPL19, ISY1, NIFK, SART3,
HSPA5, RBBP5, TANGO6, SNRNP70, CPSF2, PHB2, FNTB, WBP11, SMG6, MASTL, RSL1D1, USP36, COPS8, VMP1, HARS1, RPLP0, RPS19, RFC5, ELP5, UTP20, PSMD3, TRAPPC8, ARIH1, TUBGCP4, NSA2,
ELP6, TRAPPC4, ACTR10, PRPF38B, SRSF1, TBCD, RPL26, MIS18A, URI1, NOC3L, MMS19, DCTN2, POP5, DDX54, ATP6V1E1, HSPE1, WDR18, RPS27A, MIS18BP1, TAF5, RPAP1, RPP40, IMP4, CHMP2A, ALG2,
HSPD1, NOP56, ZMAT5, CENPW, NUS1, SMC4, ACTR2, HAUS6, CIAO2B, EIF2B3, EIF3G, SNRPC, CPSF3, CDCA5, CSTF1, POLR2C, NCAPD3, RANGAP1, RPP21, SRP72, SUPT16H, SYMPK, AFG2B, ZBTB35, NDOR1,
SRSF11, AHCTF1, CENATAC, NVL, CRNKL1, CHMP3, ANAPC1, POLA2, SGO1, PMPCB, OIP5, ALG14, SPC25, ELOB, EPRS1, IMP3, NAPA, WDR74, UBR4, SMG1, SEC61A1, CHD4, SKA3, GTF3C6, TICRR,
MDN1, RBMXL1, TUBA1C, TOP1, NOL9, RPAIN, PRPF4, SF3B1, HMGCS1, NPLOC4, WDR3, IPO11, HNRNPC, HNRNPL, COPZ1, FOXD4, ELP3, RPN1, RRN3, THOC7, TBCA, PFDN6, VPS18, EEF1G, KRR1,
DCTN6, PLRG1, NUBP2, NUP160, TTI1, PSMD1, RBBP6, SF3B6, NOP2, METAP2, POLD1, NLE1, PAK1IP1, SUPT5H, PMPCA, NRDE2, GCN1, RPL7A, WDR12, TTK, UPF1, IARS2, BRIX1, MFAP1, TBC1D3H,
RTCB, UQCRH, ARCN1, CUL1, EIF3E, PCBP1, AQR, XRCC3, BORA, NXF1, TLN1, CNIH4, MED6, POLR2F, ILF3, RPS28, POLR2G, HYOU1, H3C15, NOP16, PFDN1, KAT8, SNRNP27, STX5, HSD17B12,
NDC80, EXOSC5, WDR70, NOP10, RFT1, CREBBP, BYSL, RPL23A, CDC42, SAP18, FIP1L1, SACM1L, GTF2E2, CDC6, RPL35, BANP, EXOSC4, RPP30, GPS1, RARS1, POLR2H, SF3B2, PSMC1, NOC4L, CACTIN,
NMD3, VPS28, RPL36, GTF2H1, WARS1, INCENP, SCFD1, PES1, SAP30BP, PIK3C3, SNAPC2, UPF2, MED4, POLR3D, MAD2L1, UFD1, PABPN1, PAM16, AK6, POLR3K, TUBGCP3, SMN2, CHMP7, PTBP1, TXNRD1,
RBM48, RPLP1, PPP1R7, HINFP, FARSA, PPAN, TINF2, TOMM40, ACTR6, GTF3A, IK, ZNHIT2, YKT6, SETD1A, PREB, GPN3, NOP58, TBL3, EIF3M, SF3A3, NUP205, NCAPG2, VMA12, PPP1R10, MRTO4,
PCF11, WDR7, XRCC5, SPDL1, DDX59, PSMC6, NSMCE1, CTDP1, MARCHF5, GNL2, EFTUD2, MED22, HDAC3, MCM3AP, RPA2, POLR2K, SKIC8, PPIL2, SENP6, DDX11, TXNL4B, ARFRP1, RPL37A, UBE2N, SNF8,
RPS18, TPR, TUBGCP5, PABPC1, ATF4, CIAPIN1, TIPIN, RNF8, TPI1, KANSL3, RCL1, KRABD5, MIS12, THG1L, EIF3D, LSM6, DDX24, EXOSC2, TBCC, NUP43, RPL27A, ELP2, SMARCB1, BRD4, EEFSEC,
ZNF207, RAD51D, GEMIN6, PPP1R11, DHX9, SRP9, LTV1, SMNDC1, GTF2E1, INTS1, RRS1, DSN1, JAZF1, HJURP, CCT5, EXOSC6, WDR1, PI4KA, NUP107, TP53RK, ZNF492, DHX33, PGAM1, MNAT1, VPS13D,
RIC1, RPAP2, CMPK1, EP400, SMC6, TSG101, TNPO3, CCNH, TMA16, UBE2L3, PSTK, TARDBP, ESF1, MED18, PAF1, SEH1L, RBM19, ANAPC5, DCTN4, RPS3A, ANAPC15, SNAPC4, RPL32, TRAPPC5, ATP6V1H,
YARS2, PGD, RPL13, LSM4, NFYC, RMP64, NAA15, TRMT5, RTF2, TSPYL5, LSM5, GMPPB, NOP14, CSTF3, PAXBP1, PPP1R2, ATP6V1C1, PSMC2, SHQ1, WDR75, ACTR8, DDOST, TAF7, CENPA, ESS2,
KCMF1, SPRTN, SKP1, EMC7, RPS25, PCID2, ELP1, EIF2AK4, GBF1, ATP6V1D, RAD9A, NOL6, HEATR1, RPS2, MCM3, USP37, VEZT, PSMD2, ROMO1, GNL3, RPL15, EIF2B4, DDX18, EIF3B, LSM3,
GTF3C2, ATR, INTS4, GINS3, COPE, DMAP1, HMGN2, ZSCAN20, HAUS3, SNIP1, POLR1H, RPF2, HMGCR, NOL11, GSPT1, TTF2, RPTOR, RPS15, CCT7, ST20-MTHFS, STRAP, EIF4E, POTEG, TOMM20, PELO,
UTP23, GRWD1, TAF2, SRRM1, RRP1, PMF1, PPP4C, NUBP1, RPP14, KAT5, RBBP4, UTP3, H2BC11, VPS33A, LONP1, RAD51C, COPS2, NOB1, KRI1, RPS12, POLR3H, LARS1, DDX20, SRP68, PSME1,
CDK11A, CEP131, EIF6, KTI12, RAC1, DCTN3, LSM11, HNRNPM, TTI2, RBM8A, ZC3H18, ZC3H8, ASNS, ELAC2, PGS1, INTS7, INTS5, DNAAF10, RBM39, MED17, KIN, MOCS3, RBBP8, EIF4G2, PRPF40A,
GARS1, ANAPC13, TSEN54, TOPBP1, MAT2A, EIF2B5, CEBPZ, PPIL4, ALG1L1P, SUGP1, GRPEL1, EIF4G1, CTR9, GPX4, SEM1, RFC4, THOC3, PWP1, LETM1, GOLGA6A, VPS41, MCM6, ORC1, CRLS1, AQP7,
SYF2, DDX6, SPCS2, DHPS, PSMD12, FAM25G, PTPMT1, EIF4B, POLR3C, FDXR, STX18, U2SURP, CHCHD1, TAF10, TELO2, TIMM44, RNPS1, EEF1A1, MPHOSPH10, SNUPN, GOSR2, BRF1, RIOK2, SPCS3, CDK2,
BRCA2, PPARGC1B, RPN2, CINP, EXOSC7, ERCC2, RPS23, EIF3H, IPO9, RBM17, SNRNP40, UTP18, PTPN11, HNRNPU, MED26, UTP6, EXOSC3, LSM10, RPS7, ORC3, GTF3C5, TERF2, DDX27, DDX51, NUP214,
XRCC2, EIF3F, UBA52, TFIP11, HIRA, SLC35B1, RPL34, RBM14, NFYB, COASY, HNRNPH1, BCLAF1, SLC7A6OS, PTPN23, HAMP, POLR1E, WDR33, TBCE, RPL17-C18orf32, METAP1, TMX2, SEC61G, GTF2A1, ZNF236, GTF3C4,
NBAS, TPRKB, VIRMA, SEPSECS, URM1, VHL, DNAJC8, BUB1, NUP155, GTF2H4, GJA3, METTL14, HSPE1-MOB4, DNTTIP2, SART1, DDX42, ILF2, IFITM2, PSAT1, AGAP6, UBAP1, RPF1, WNK1, PC, RPS21,
VMA22, RAD17, OR5K2, DPH3, USPL1, MVD, RPL28, CCT6A, PDAP1, KNL1, NCAPD2, YEATS4, TIMM9, GEMIN4, NRF1, NUP62, USP7, POLD2, KLC2, VPS37A, DR1, PRPF3, TPT1, HAUS8, NUDC,
NHP2, TAF1B, SUPV3L1, MCMBP, MED7, EIF2S2, VPS51, THOC5, ZNF559, TEX10, RBM28, PPIE, YAE1, BOP1, EEF2KMT, ARMC5, CNN2, RPRD1B, RNF20, DNAJA3, ACIN1, CTNNBL1, CCNB1, ADAT2, ITGB5,
CCDC86, TRAIP, ZBTB11, DNM2, NELFCD, DDX23, CDC37, NUP98, INTS8, RPS27, OTOP1, NELFA, EFL1, PNKP, RPL36AL, RIOK1, ABCF1, ANAPC10, IPO7, GTF2F2, MAU2, POLR3E, USP39, GTF2H3, TICAM2,
POP1, MRGBP, SRSF10, SON, METTL3, PSMC4, RANBP2, ELL, CYFIP1, GNB1L, GTF3C1, TRIT1, LSG1, RPAP3, GFER, SIN3A, BTBD9, DYNLL1, SNRNP48, DENR, PSMD8, CPSF6, TTC4, ATP5MF, SMARCA2,
TNNT2, TMEM258, AFG2A, MED21, MRE11, EXOC3, MARS2, SLC7A8, NBEAL1, PPP1CA, DHX16, ZCRB1, EPN3, SUMO2, NOL8, CMTR1, RTRAF, OR1J1, EMC1, MSTO1, SMG5, NCAPH, CHTF8, RHOA, POC1A,
UBC, ZNHIT6, PPP1CB, CUL3, PFDN5, FMC1-LUC7L2, TMED7, ACTR3, NOL12, MAD2L1BP, RHEB, GTF2H2C, CTU2, ASH2L, ATP5F1B, ORC5, FOSL1, MEPCE, RPL6, AKIRIN2, MED20, NAA20, COG3, SRRT, EBNA1BP2,
TUBA1B, UBR5, H2BC14, RTF1, SKA1, GALP, CHCHD4, SPATA31A6, C9orf78, PNN, BCAR1, SEC16A, EXOSC9, MYH9, WDR24, INO80, TUBA1A, LIG1, CCNL1, RRP7A, CTDNEP1, SLC39A5, CENPH, TUBGCP6, OR2T3,
MED9, ETFB, NUP88, TMED8, SFSWAP, ARGLU1, FBXO5, CUL2, DOLK, CWC27, GAK, PTK2, REV3L, PDPK1, ZNG1B, ZCCHC9, BRCA1, KDM8, SUGT1, ANKRD20A2P, FERMT2, MTRNR2L1, PSMB1, CYCS, UTP25,
NPAT, TTC1, NUP35, PLA2G10, CFAP20, PPIL1, TRMT6, H2AX, MRPS21, CFD, BARD1, DDX19B, CHMP4B, AFG3L2, TACC3, MRPL21, PSMG3, ALYREF, IFITM3, EIF5B, OR51E1, ARPC4, AGAP5, EXOC1, KDSR,
NSMCE2, ATRIP, SDAD1, DCTN1, ORC4, HECTD1, LIN52, RNMT, HYPK, NUP54, ITGB7, RPE, CEP43, CHGA, DSCR4, CHMP5, BDP1, FTSJ3, QRSL1, GEMIN7, ACTB, SRFBP1, TIMM23, ERCC3, WDR25,
FXN, POP4, RRP15, FGF10, PYM1, SURF6, MCL1, WBP1L, NR2C2AP, FAM86B1, SDHAF2, EXOC7, DIDO1, INTS2, UBE2C, YAP1, PHAX, CHORDC1, NAA35, PFDN4, CMKLR1, UNC50, DDX1, OR7D4, GGTLC2,
STRN, NPM1, OR4F4, NSMCE3, TRIP12, NOPCHAP1, SMC5, CXXC1, CBX1, OR1D2, TIMM13, MLST8, ZNF692, SKP2, LCE1C, MCRS1, RPL30, ARPC3, YPEL5, GOLGA8K, NOP53, CCND1, HSCB, NRBP1, CLASRP,
CRKL, ARRB1, RTEL1, RBM42, LAMTOR3, SRP19, EXOSC10, HGS, SDHD, SARNP, TGS1, TSEN2, TSLIG1, NDC1, NAF1, ZNF217, TGFB1I1, H2BC13, OR8D1, NGDN, MYO1H, IFT70A, EARS2, WWTR1, PPIA,
CDC26, NOP9, NELFE, CENPT, NUCB1, CENPC, VPS16, GOLGA6L6, CCDC174, MED27, USP8, OR7A17, COX7C, OSTC, SPDYE1, WAC, RGP1, SET, ADSL, NSRP1, CSDE1, FNTA, PPP2R3C, DIMT1, RPL41,
DDX19A, CAND1, GTF2H2, FEN1, UNC45A, MYBBP1A, EXOC4, AHCY, FAM32A, TRAPPC13, EXOC5, NAA25, TPP2, ACTR1B, ADRM1, GOT2, RUMY2, URB2, RPSA, NKAPD1, INO80B, CDC40, TEN1, WDR26, TAMM41,
DDX52, LINC03124, OST4, RSRC2, CCAR1, EIF3J, MZT1, HARS2, ZNF676, RGPD6, RPS19BP1, NOC2L, ZNF253, CCDC59, SNAP23, MAGOH, NDUFAB1, TAF1A, RPS5, UBXN4, GLRX5, LENG8, TAF12, EMC3, YBX1,
OR2T4, EEF1B2, HAUS2, INS, ZBTB17, PFN1, ZNF254, SDHA, ICE1, CNOT2, MED28, PALB2, SARS2, PRDM10, ATP5F1D, DCLRE1B, ZFP90, KANSL2, GABPA, ECT2L, RBAK-RBAKDN, COX5A, SRCAP, UTP11, PDCD6,
NOL7, RNF14, IYD, ARID3A, INTS14, THAP12, YEATS2, POLR1F, ELOC, ZNF442, POLRMT, ZNF317, PDCD7, SPAG5, NUDCD3, GLE1, TIMM29, H2BC6, FOXM1, SUPT4H1, TBC1D3B, POT1, TRAPPC2L, MAEA, CSNK1A1,
KMT2D, DPPA3, SDHB, ATP5F1A, SNRPA, NUP153, LURAP1L, GRAMD1A, RNF4, ARPC2, SRRM2, TNFAIP2, MRPL10, IPO13, MRPL12, NFRKB, BHMT2, NPIPA5, VPS35, PPY, MRPL57, LSP1, AATF, CACNB3, LARP1,
PKMYT1, ATP5F1E, TSFM, KRTAP5-7, PPAN-P2RY11, UBIAD1, GTF3C3, MRPL53, GYS1, NUCLEOLIN, CDAN1, TEAD1, LRRC37A3, ATXN10, CLSPN, RPS10, KDM2A, BAP1, ZNHIT3, GET3, VPS29, NBPF3, MED29, MRPS27, YY1,
BNIP1, PRKRIP1, SRRM4, USE1, TUBB8, ILK, MRPL55, 729574, TNNT1, ERVW-1, DHX29, RMI1, KANSL1, RNF40, ARGFX, POGZ, ZNF763, ISCA2, GTF2F1, H2BC4, RPL7L1, H3C13, PTCD3, INTS13, SINHCAF,
H2AC13, SDC1, CWC25, E4F1, POMP, RBX1, ZNF728, KRTAP5-9, TARS2, TUSC3, CDC25B, SLC35G6, PRELID3B, MRPL4, MRPL45, TSEN34, GMPS, ELMO2, KRT18, TMEM184A, LENG1, PPA2, MRPS23, DICER1, IDI2,
EMC4, PRORP, ISG20L2, GSDMA, RARRES2, OR4S1, CEP85, PDE4DIP, OVOL2, DDX5, COX15, TEPSIN, RICTOR, GET1, PMVK, SGPP1, PNISR, CRIPTO, RPL13A, EWSR1, SDHC, LIAS, PNPT1, OR2M3, UBE2D3,
GPI, CCDC159, WDR46, SMARCE1, GPX5, OR1J4, PRPF39, PPRC1, INTS10, NSL1, TMEM82, SYT1, RCC1L, EIF5A, PLEKHG3, KRTAP4-2, CDK12, CEPT1, TERF1, NPHS1, TXNDC17, MRPS7, OR6F1, CTU1, ERICH5,
DOHH, SERBP1, SH3RF2, VARS2, ZNF574, CAP1, ZFP69B, PISD, TCOF1, MAX, BUD13, ELP4, NUP58, SLC9B1, RPP38, H2AC20, TMT1A, USP10, FKBP3, ABHD11, TAF13, SLC25A19, H2AC12, PHGDH, TWNK,
AAMP, EXT2, BCL2L1, RANBP1, DLST, YJU2B, NDUFS5, MRPS11, ARF4, COX5B, BRD8, UBE2H, RAD52, INTS15, SPTLC1, SCAF1, OR11H1, DIS3, MED1, OR1E2, TAF8, RRP9, THOC1, POLG2, BCAS2,
PRRC2A, VPS54, TRMT61A, PXN, RPL35A, ERICH6B, TFB2M, TRPV3, DLG1, CYP4F11, BCCIP, GOLGA6L1, PIK3R4, TFRC, CPOX, DDX46, RFFL, MYADM, DOLPP1, WDR48, USH1G, MRPL43, DDX21, JMJD6, SLC38A7,
NOTCH2NLA, PDCD5, ADAT3, SMG7, ANGEL1, ST20, RFC1, LAMTOR4, SASS6, PLK4, MDC1, OR8K1, MOG, RNASEH2A, RAC3, TOX4, ING3, SMAGP, EXOC8, LIPT1, ATP5ME, ABCG1, XPO5, LEO1, SAP130,
GFM1, FOXL2, ACOT12, PLEKHN1, MRPL38, ASB4, STN1, OR4E2, TMED2, GOLGA8N, CADM4, MRPL49, ZMYND8, OR7A10, ELOA3BP, RRP36, KIFC2, CENPE, RAB7A, POLR1G, MRPL27, MKNK1, GMNN, HNRNPA2B1, OPA1,
ZDHHC17, TM7SF2, ZNF284, KIF14, MAPK14, WSCD2, TROAP, MTRNR2L8, DLGAP5, DHX36, FNBP4, PCNX3, ZFP36L1, DHX30, NOS1AP, ATP6V0D1, NCKAP1, COG2, TMEM132A, OLFML3, SLC38A2, MAPKAP1, UFM1, OR4C6, THOC6,
OR2T34, YTHDC1, BPTF, CYS1, ATP5PB, JTB, PDK2, H2AC4, POU5F1B, ZNF382, PPHLN1, PNO1, PPP2CA, HCRTR1, KRT10, ELOVL1, MRPS35, HMGB1, DBF4, OR5L2, VPS39, CHMP1A, THAP11, ABT1, NOM1,
CFLAR, NUDT4, DRAP1, NUMBL, DHFR, CFL1, ANKS6, NPIPA1, KATNB1, LINC03040, COG4, ACTR5, H3-3A, ZBTB7A, NPB, EMC2, DPH6, FDPS, MIOS, PABPN1L, ZNF202, CENPS, RNF5, GARIN5A, FRG2,
RNASEH2C, MXRA7, ZFP1, ZNG1C, IRS2, RAB6A, KPNA2, NFYA, SRPRB, KCNG1, DDN, OSBP, LIN37, SLBP, PPP1R15B, RNF168, SLC16A3, CTAGE9, ANTXRL, TUBB1, MRGPRE, PRODH2, RAB1B, CTPS1, AARS2,
CENPL, RMP24, RHOQ, LAMTOR1, SCAP, ADAM23, DDTL, ERCC4, H3-3B, CA9, OR10C1, SRMS, UQCRB, CHLSN, EGLN2, EDC4, FSAF1, CHTF18, ZNF816-ZNF321P, CNOT1, EXOSC1, C19orf53, FANCA, KLHL11, CEP55,
DNAJC11, PAGR1, CYC1, CCNC, DET1, STARD7, RARS2, NDUFA11, KEAP1, PGPEP1, STIMATE-MUSTN1, PPM1E, SETDB1, C1QTNF4, LRRC37B, ZNF512B, OR4D9, SIRT6, DPY30, SLC25A10, TNPO1, XYLT2, ACTG1, PPP4R2, TAF3,
DDA1, PSD4, KCNC3, REV1, MTPAP, LRPPRC, TASOR2, TPM2, LARP4, NDE1, ZNF335, RCOR1, TSPYL1, TAF1D, ALG8, TDP2, PDCL, NDUFB4

Screen: Cell-essential genes in RERF-LC-A1
To identify gene hits at an FDR < 0.05, ORCS estimated FDRs for the CERES Avana dataset using customized gold-standard positive and negative sets of genes. The custom positive set included genes essential in at least 90% of cell lines in both the CERES Avana dataset (PMID:29083409) and the 10 lines included in Bertomeu et al. (PMID:29038160). The custom negative set included genes essential in zero cell lines from one of the two datasets and in <=10% of the other dataset.
Cells: RERF-LC-A1 (Lung Squamous Cell Carcinoma Cell Line)
Setup: Timecourse, 21 Days
Phenotype: cell proliferation
